Organism: Homo sapiens
Source: Enrichr library L1000 Kinase and GPCR Perturbations
Set type: genes differentially expressed after knockdown, knockout, mutation or overexpression of the named gene
Resource: https://clue.io/

Up-regulated or higher (300):
IRAK3, MYO19, OR7E19P, RPP40, CDC37, NUBPL, PRKG1, TBX5, KLHL4, MAGEC3, UBE2D3, HP, TEC, RPS6KA6, LRRC37BP1, FETUB, NEK1, TECPR2, TEX28, LOC92249, H2BC11, ZBED1, ANGEL2, ANO3, LHB,
WDR41, TSPYL2, TONSL, DNAH3, PKNOX1, DNAH7, ODAD2, PMCH, MAPK8, CNNM1, BAALC, TXNRD1, DUX4L8, EPOR, SPAM1, CRYBB1, SSX7, ADCY10, GCNT4, CCZ1, GPR25, CNOT2, PEX5L, KLHL1, BLZF1,
GREB1, ST20, SLC19A4P, DDO, KPNA1, DNAH9, PRX, SUGP2, ADAM18, ZNF682, CLUL1, ARHGAP28, F2RL3, ALK, SLC1A1, TRAF3IP2, XIAP, ZNF3, OSBPL7, SLC35A1, TEKT2, MLXIP, DNAJC28, SNCAIP, FAM182B,
XYLB, CPLX2, LOC100287387, TRPA1, ITM2C, KCNK13, ZNF613, ACKR4, BMP10, OR2J3, OR11A1, CEP162, HAGH, DOCK6, ADAMTS6, SPATA31C2, MOGAT2, DNAI1, WARS1, CEP290, PODXL2, CAMK1G, OR1E1, RNF32, TTLL5,
SULT1E1, THG1L, ZNF174, MYO3A, AKAP13, ZBTB33, DPF3, CCHCR1, AP3M2, FEZF2, MICOS10P1, HHLA1, KIR2DL5A, NOP14-AS1, PAWR, RAB2A, WDR19, RGS7, DENND2B, STXBP5L, KCNV1, XPNPEP1, TAS2R14, TUBB7P, TCF20,
RAB36, ACOT11, RFX1, FOXN3-AS2, GPR17, CFHR5, IFT54, MBL1P, TAS2R10, TSEN2, KIF25-AS1, CERNA1, HYDIN, BPNT1, YWHAH-AS1, E2F2, INSL5, GAD2, SOCS1, CCNK, NR2E1, PPP4R3B, ELP1, CCDC121, MAP3K20,
TAF13, THPO, USP29, ADAM5, RAB4B, SOX2, MGC2752, KLHDC4, LOC220077, UBE2B, GCM1, PIP5K1B, FSTL4, C1orf105, NEDD4L, KCNA4, GABRB1, KHDC4, IFNA21, PCDHGA11, DKFZP547G183, SYNPO, GPALPP1, OCM2, SLITRK2,
IFNA5, PDE6H, SHC3, GTPBP1, HOXD9, BTBD7, CHRNB4, KDM4D, C16orf95, DDX51, PAX4, ZNF287, NAA60, DCAF13, CKB, GRAP, CYP2A7P1, N4BP1, GML, OR2H1, USP27X, ANKRD55, DGCR6L, MGC2889, EXOSC1,
KIAA1654, KIAA0408, PREX2, RALGAPA1, DKFZP434C153, TAAR5, SH2B2, SLC18A3, PPP4R4, TM4SF5, ASMTL, FGF8, MEP1B, KCNA1, NDUFB7, SLC39A9, FLJ42627, RRP7A, PRDM5, RUSC1, ELOC, KLHL35, NUP160, PGLYRP4, CSN2,
NFATC2IP, GPR22, ELK4, MYO7B, WWP2, MAP7D3, HOXA2, SLC24A1, HCN4, MCAT, CCNJL, COQ10B, SBNO1, MTNR1A, MSH3, PCDHA2, C8ORF60, RAB11FIP3, NPR3, PSG3, UPK2, RGS12, MRPS14, EPCIP, ULBP1,
TP53AIP1, CFAP46, ATP8B3, FAM135A, PSG11, ANKRD36BP2, GAGE1, PLCXD1, GLRA3, FGF22, TAB2, NR2F6, SPAG8, TRAP1, PAGE1, DPP3, TH, TREM1, LLPH, EMSY, H4C13, DDX27, MTAP, LOC100093698, HR44,
NYX, C14ORF56, MMP27, GABPB1-IT1, KRTAP2-4, EFNA2, GALR2, AVPR1A, B9D1, UBE2Q1, TMEM8B, FAM204A, CEP41, LOC100272228, RPE65, ICA1, NOTCH3, NPR2, PKD2L2, IGH, DCAF4, ZNF141, ADGRB2, CRYBA2, ATG3

Down-regulated or lower (300):
ABCB9, ABHD11, ACADL, ACADS, ACP6, ADRB2, ALKBH4, ALOX12, ALOXE3, AMELY, ANKS1B, APBB1, APBB2, ARID4B, ARMC6, ARPP19, ARRB2, ATG16L1, ATP2C2, ATP6V0A2, ATP8B2, ATRN, ATRNL1, ATXN7L1, B2M,
B3GAT3, BIN2, BLVRA, BORCS6, C14orf93, C1QBP, CABP5, CACNG1, CACNG5, CACTIN, CAMSAP1, CAPN1, CASKIN2, CASQ2, CBLB, CCDC57, CCDC9, CCR6, CDKN2B, CDKN2D, CERS2, CHD1, CHD3, CLIC1, CMKLR1,
COA1, COQ6, CPA2, CPNE7, CREB3, CT55, CTSS, CUL4B, DAG1, DARS2, DBNDD1, DCTN3, DCTN5, DDB2, DNAAF1, DNAH6, DNAJB4, DNMT1, DOHH, DOK4, DPYSL4, DRC4, DZANK1, EDNRB, EIF5,
ELOA, EMC1, EML3, ENDOU, ENTPD2, EPRS1, F2R, FABP2, FAH, FAM110D, FANCC, FBXL2, FCN2, FGF17, FLT3LG, FMR1, FOXM1, FOXRED2, FUZ, FYB1, GDF15, GGCX, GLE1, GLMN, GMEB2,
GOLGA2P5, GPATCH3, GPN2, GRAP2, GRB10, GRK2, GRM6, GTF2A1, GTF2H4, GUCY2D, GZMH, HADHA, HAND2, HBE1, HJURP, HLA-DOA, HMGN2, HNRNPUL2, HOXC13, HRC, HTR6, HUWE1, IFNA17, IL33, IL7,
INPP5B, INTS5, INTS6, ITGA7, JMJD1C, KCNA3, KCNC2, KCNC4, KCNJ14, KCTD2, KIF3C, KIFBP, KIR3DX1, KLF8, KLHDC2, KLHL18, KLHL27, KRI1, KRT38, LAX1, LDLR, LILRB1, LINC00312, LNPEP, LOC100129648,
LOC730227, MADCAM1, MAPK14, MBD3, MCM6, MED31, MED8, MFAP1, MIER2, MINAR1, MINDY2, MLH1, MLX, MS4A4A, MTERF1, MUC13, MYCBP2, MYNN, MYOZ1, N4BP3, NADK, NIPA2, NOD2, NPAP1, NPAS1,
NRIP3, NRP2, NUDC, NUDT21, OAT, OGG1, OLR1, ORMDL2, PACSIN2, PADI3, PDCD6IP, PECR, PEG10, PELP1, PEX13, PFN1, PGRMC1, PHKA1, PIK3R5, PIWIL2, PKM, PLIN2, PLSCR1, PLXNC1, PNMA2,
PNPLA2, POLDIP3, POLQ, POLR2C, POU6F1, PPP2R5B, PRR16, PSMB2, PSMB6, PTDSS1, PTGDR, RAB3D, RASSF1, RBM4B, RBM5, RCE1, RDH8, RECQL4, RFPL2, RNF126P1, RPL13P5, RPL26, RPL30, RPS10, RPS13,
RPS17, RPS24, RPS29, RPS6KB2, RRM2, SAMHD1, SCNN1G, SEMA4F, SERPINB8, SGCE, SGK2, SHISAL1, SHPK, SIRT1, SLC50A1, SLC5A5, SMARCD1, SMG6, SP1, SP110, STK38, STOML2, STRADA, SUMO2, SUMO4,
SURF2, SVIL, TADA3, TAOK2, TBX6, TBXAS1, TCF3, TCL1B, TGFA, THADA, THOP1, THTPA, TK1, TLE6, TLR1, TLR8, TMEM106C, TMEM151B, TMSB15A, TOE1, TPT1, TRAPPC3, TRBC2, TRIM14, TRIM3,
TUBBP5, UBOX5, UGT8, UQCRC1, USP15, USP39, VEZF1, VPS33B, VPS37B, VSIG10, VWA7, WNT16, YBX3, YWHAZ, ZBP1, ZBTB32, ZC4H2, ZNF107, ZNF384, ZNF410, ZNF443, ZNF609, ZPR1, ZSWIM8, ZWINT

Gene list: GPR141 knockdown 96h A549
